Organism: Homo sapiens
Source: BioGRID ORCS
Library: Brunello (human) (CRISPRn, knockout, Cas9)
Format: Pool, positive selection
Genes scored: 19114
Analysis: MaGeCK
Hit criterion: Score.3 (FDR) < 0.01
Study: Karakus U (2019), PMID 30787439

Hits (19):
- RFXANK (regulatory factor X associated ankyrin containing protein): MaGeCK Score 3.26e-11
- RFX5 (regulatory factor X5): MaGeCK Score 1.18e-10
- CIITA (class II major histocompatibility complex transactivator): MaGeCK Score 5.77e-09
- RFXAP (regulatory factor X associated protein): MaGeCK Score 3.26e-05
- HLA-DRB1 (major histocompatibility complex, class II, DR beta 1): MaGeCK Score 0.000174
- RPS11 (ribosomal protein S11): MaGeCK Score 0.00494
- KMT2D (lysine methyltransferase 2D): MaGeCK Score 0.00728
- LAMTOR4 (late endosomal/lysosomal adaptor, MAPK and MTOR activator 4): MaGeCK Score 0.0203
- EIF3H (eukaryotic translation initiation factor 3 subunit H): MaGeCK Score 0.0323
- CBFB (core-binding factor subunit beta): MaGeCK Score 0.0442
- PRR21 (proline rich 21): MaGeCK Score 0.0497
- EP300 (EP300 lysine acetyltransferase): MaGeCK Score 0.0664
- CSNK1A1 (casein kinase 1 alpha 1): MaGeCK Score 0.108
- EPG5 (ectopic P-granules 5 autophagy tethering factor): MaGeCK Score 0.122
- CCZ1B (CCZ1B vacuolar protein trafficking and biogenesis associated): MaGeCK Score 0.13
- PABPC1 (poly(A) binding protein cytoplasmic 1): MaGeCK Score 0.165
- LAMTOR1 (late endosomal/lysosomal adaptor, MAPK and MTOR activator 1): MaGeCK Score 0.172
- MIXL1 (Mix paired-like homeobox): MaGeCK Score 0.22
- KRTAP1-3 (keratin associated protein 1-3): MaGeCK Score 0.262

Screen: Increased resistance to virus in U-87MG ATCC, Virus: VSV-H18 10 MOI
KO of hit genes results in increased resistance to a VSV-H18, which expresses a bat IAV (Influenza A virus) haemagglutinin protein
Cells: U-87MG ATCC (Glioblastoma Cell Line)
Setup: Virus Exposure, 27 Days, Virus: VSV-H18 10 MOI
Phenotype: response to virus
